Set: CPC005 MCF7 6H-mdl 11,939-10.0
Species: Homo sapiens
Database: Enrichr library LINCS L1000 Chem Pert
Set type: genes differentially expressed after treatment with a drug or compound
Resource: https://clue.io/

Up-regulated or higher (8):
- ATRX (ATRX chromatin remodeler)
- AXIN1 (axin 1)
- CLEC16A (C-type lectin domain containing 16A)
- CRB1 (crumbs cell polarity complex component 1)
- FZD1 (frizzled class receptor 1)
- HDGFL3 (HDGF like 3)
- KIF22 (kinesin family member 22)
- SEC63 (SEC63 protein translocation regulator)

Down-regulated or lower (8):
- AFF1 (ALF transcription elongation factor 1)
- CACNB1 (calcium voltage-gated channel auxiliary subunit beta 1)
- CASP1 (caspase 1)
- CEACAM5 (CEA cell adhesion molecule 5)
- DOCK6 (dedicator of cytokinesis 6)
- RNF19A (ring finger protein 19A, RBR E3 ubiquitin protein ligase)
- WDR26 (WD repeat domain 26)
- ZNF287 (zinc finger protein 287)
